CPC006 SNGM 6H-dl-pdmp-64.0
Homo sapiens, Enrichr library LINCS L1000 Chem Pert

Set type: genes differentially expressed after treatment with a drug or compound
Resource: https://clue.io/

Up-regulated or higher (68):
- CA14 (carbonic anhydrase 14)
- HSD17B11 (hydroxysteroid 17-beta dehydrogenase 11)
- ATXN10 (ataxin 10)
- ALDH18A1 (aldehyde dehydrogenase 18 family member A1)
- CTRB2 (chymotrypsinogen B2)
- CHRNG (cholinergic receptor nicotinic gamma subunit)
- CHRDL1 (chordin like 1)
- AMZ2 (archaelysin family metallopeptidase 2)
- GTF2H3 (general transcription factor IIH subunit 3)
- ANKMY1 (ankyrin repeat and MYND domain containing 1)
- PDIA6 (protein disulfide isomerase family A member 6)
- CNMD (chondromodulin)
- LMO4 (LIM domain only 4)
- BATF (basic leucine zipper ATF-like transcription factor)
- LHFPL6 (LHFPL tetraspan subfamily member 6)
- BBX (BBX high mobility group box domain containing)
- DDX18 (DEAD-box helicase 18)
- AHNAK (AHNAK nucleoprotein)
- BDH2 (3-hydroxybutyrate dehydrogenase 2)
- ABCC6 (ATP binding cassette subfamily C member 6)
- PXN (paxillin)
- ADSS2 (adenylosuccinate synthase 2)
- CBFA2T2 (CBFA2/RUNX1 partner transcriptional co-repressor 2)
- PTK2B (protein tyrosine kinase 2 beta)
- PLS1 (plastin 1)
- CCDC144A (coiled-coil domain containing 144A)
- COCH (cochlin)
- ACTL7A (actin like 7A)
- C10orf95 (chromosome 10 open reading frame 95)
- CD36 (CD36 molecule (CD36 blood group))
- ARID5B (AT-rich interaction domain 5B)
- CAPRIN1 (cell cycle associated protein 1)
- DSG2 (desmoglein 2)
- DNMT3L (DNA methyltransferase 3 like)
- DTL (denticleless E3 ubiquitin protein ligase adapter)
- IGFBP2 (insulin like growth factor binding protein 2)
- AMOT (angiomotin)
- APEH (acylaminoacyl-peptide hydrolase)
- ALG8 (ALG8 alpha-1,3-glucosyltransferase)
- CRBN (cereblon)
- TBPL1 (TATA-box binding protein like 1)
- PPAN (peter pan homolog)
- IDUA (alpha-L-iduronidase)
- LRFN4 (leucine rich repeat and fibronectin type III domain containing 4)
- CHERP (calcium homeostasis endoplasmic reticulum protein)
- AK2 (adenylate kinase 2)
- ELK4 (ETS transcription factor ELK4)
- GNB5 (G protein subunit beta 5)
- AKR1C2 (aldo-keto reductase family 1 member C2)
- DICER1 (dicer 1, ribonuclease III)
- EMC7 (ER membrane protein complex subunit 7)
- ATAD2 (ATPase family AAA domain containing 2)
- ALDH3A2 (aldehyde dehydrogenase 3 family member A2)
- AAGAB (alpha and gamma adaptin binding protein)
- HOMER2 (homer scaffold protein 2)
- FAIM (Fas apoptotic inhibitory molecule)
- TRIM13 (tripartite motif containing 13)
- ATXN2L (ataxin 2 like)
- LEPR (leptin receptor)
- CARMIL1 (capping protein regulator and myosin 1 linker 1)
- CACYBP (calcyclin binding protein)
- ARID4A (AT-rich interaction domain 4A)
- IGFBP1 (insulin like growth factor binding protein 1)
- BCKDK (branched chain keto acid dehydrogenase kinase)
- ASAP3 (ArfGAP with SH3 domain, ankyrin repeat and PH domain 3)
- NAXD (NAD(P)HX dehydratase)
- SMC1A (structural maintenance of chromosomes 1A)
- KNL1 (kinetochore scaffold 1)

Down-regulated or lower (71):
- CPNE6 (copine 6)
- IPO9 (importin 9)
- MBOAT7 (membrane bound acylglycerophosphatidylinositol O-acyltransferase MBOAT7)
- BZW1 (basic leucine zipper and W2 domains 1)
- DNAJC12 (DnaJ heat shock protein family (Hsp40) member C12)
- CREB3L1 (cAMP responsive element binding protein 3 like 1)
- PPP1R7 (protein phosphatase 1 regulatory subunit 7)
- ASB4 (ankyrin repeat and SOCS box containing 4)
- GMDS (GDP-mannose 4,6-dehydratase)
- OXCT1 (3-oxoacid CoA-transferase 1)
- HDAC6 (histone deacetylase 6)
- CAPN10 (calpain 10)
- KRT5 (keratin 5)
- INPP1 (inositol polyphosphate-1-phosphatase)
- DGCR6L (DiGeorge syndrome critical region gene 6 like)
- CALM1 (calmodulin 1)
- CBLB (Cbl proto-oncogene B)
- RETREG2 (reticulophagy regulator family member 2)
- FAM184A (family with sequence similarity 184 member A)
- EGR1 (early growth response 1)
- LDAH (lipid droplet associated hydrolase)
- COQ8A (coenzyme Q8A)
- BMP7 (bone morphogenetic protein 7)
- HMBS (hydroxymethylbilane synthase)
- ATG9A (autophagy related 9A)
- GINS2 (GINS complex subunit 2)
- CCDC30 (coiled-coil domain containing 30)
- CCL18 (C-C motif chemokine ligand 18)
- DPF2 (double PHD fingers 2)
- AOX1 (aldehyde oxidase 1)
- ADAMTS2 (ADAM metallopeptidase with thrombospondin type 1 motif 2)
- SLC37A4 (solute carrier family 37 member 4)
- NUP214 (nucleoporin 214)
- ACAT2 (acetyl-CoA acetyltransferase 2)
- DOCK6 (dedicator of cytokinesis 6)
- COPS7B (COP9 signalosome subunit 7B)
- ITCH (itchy E3 ubiquitin protein ligase)
- CCND3 (cyclin D3)
- ABCE1 (ATP binding cassette subfamily E member 1)
- KAZALD1 (Kazal type serine peptidase inhibitor domain 1)
- CALCRL (calcitonin receptor like receptor)
- FUBP1 (far upstream element binding protein 1)
- EPHX2 (epoxide hydrolase 2)
- ETF1 (eukaryotic translation termination factor 1)
- TARBP1 (tRNA guanosine 2 -O-methyltransferase TARBP1)
- CPOX (coproporphyrinogen oxidase)
- KIR3DL1 (killer cell immunoglobulin like receptor, three Ig domains and long cytoplasmic tail 1)
- GJB3 (gap junction protein beta 3)
- NREP (neuronal regeneration related protein)
- TMEM97 (transmembrane protein 97)
- STK39 (serine/threonine kinase 39)
- FEZ2 (fasciculation and elongation protein zeta 2)
- WASHC3 (WASH complex subunit 3)
- CHD8 (chromodomain helicase DNA binding protein 8)
- KBTBD2 (kelch repeat and BTB domain containing 2)
- COPS8 (COP9 signalosome subunit 8)
- CCNC (cyclin C)
- LSR (lipolysis stimulated lipoprotein receptor)
- AKR1C1 (aldo-keto reductase family 1 member C1)
- AMPH (amphiphysin)
- DSN1 (DSN1 component of MIS12 kinetochore complex)
- CDK1 (cyclin dependent kinase 1)
- LOC440434
- PGAM1 (phosphoglycerate mutase 1)
- BSPRY (B-box and SPRY domain containing)
- KCNB2 (potassium voltage-gated channel subfamily B member 2)
- CA4 (carbonic anhydrase 4)
- OR10J1 (olfactory receptor family 10 subfamily J member 1)
- OPLAH (5-oxoprolinase, ATP-hydrolysing)
- MLEC (malectin)
- LARP1 (La ribonucleoprotein 1, translational regulator)
